CPC019 A549 24H-BRD-K58479490-10.0
Homo sapiens, Enrichr library LINCS L1000 Chem Pert

Set type: genes differentially expressed after treatment with a drug or compound
Resource: https://clue.io/

Up-regulated or higher (119):
- ABI2 (abl interactor 2)
- ADAR (adenosine deaminase RNA specific)
- AGRN (agrin)
- ALG8 (ALG8 alpha-1,3-glucosyltransferase)
- AOC3 (amine oxidase copper containing 3)
- APBA1 (amyloid beta precursor protein binding family A member 1)
- APOBEC3A (apolipoprotein B mRNA editing enzyme catalytic subunit 3A)
- APOBEC3B (apolipoprotein B mRNA editing enzyme catalytic subunit 3B)
- ARHGAP11A (Rho GTPase activating protein 11A)
- ARHGAP28 (Rho GTPase activating protein 28)
- ARHGEF18 (Rho/Rac guanine nucleotide exchange factor 18)
- ASRGL1 (asparaginase and isoaspartyl peptidase 1)
- ATF2 (activating transcription factor 2)
- ATP2B1 (ATPase plasma membrane Ca2+ transporting 1)
- ATXN10 (ataxin 10)
- BHLHE40 (basic helix-loop-helix family member e40)
- C2 (complement C2)
- C2CD5 (C2 calcium dependent domain containing 5)
- C6orf47 (chromosome 6 open reading frame 47)
- CA12 (carbonic anhydrase 12)
- CACYBP (calcyclin binding protein)
- CAPRIN1 (cell cycle associated protein 1)
- CARMIL1 (capping protein regulator and myosin 1 linker 1)
- CBFA2T2 (CBFA2/RUNX1 partner transcriptional co-repressor 2)
- CBLL1 (Cbl proto-oncogene like 1)
- CDC20 (cell division cycle 20)
- CDC40 (cell division cycle 40)
- CDH3 (cadherin 3)
- CEP68 (centrosomal protein 68)
- CEP72 (centrosomal protein 72)
- CEP76 (centrosomal protein 76)
- CGGBP1 (CGG triplet repeat binding protein 1)
- CGREF1 (cell growth regulator with EF-hand domain 1)
- CHRDL1 (chordin like 1)
- CLCN7 (Cl-/H+ antiporter 7)
- CLCNKB (chloride voltage-gated channel Kb)
- CLDN18 (claudin 18)
- CLPX (caseinolytic mitochondrial matrix peptidase chaperone subunit X)
- CLTA (clathrin light chain A)
- CLU (clusterin)
- COL1A1 (collagen type I alpha 1 chain)
- COPS7B (COP9 signalosome subunit 7B)
- COPS8 (COP9 signalosome subunit 8)
- CPD (carboxypeptidase D)
- CPNE6 (copine 6)
- CRBN (cereblon)
- CRISP1 (cysteine rich secretory protein 1)
- CYP1A2 (cytochrome P450 family 1 subfamily A member 2)
- CYP4A11 (cytochrome P450 family 4 subfamily A member 11)
- DCAF11 (DDB1 and CUL4 associated factor 11)
- DDIT4 (DNA damage inducible transcript 4)
- DEFB1 (defensin beta 1)
- DENR (density regulated re-initiation and release factor)
- DLEC1 (DLEC1 cilia and flagella associated protein)
- DLGAP4 (DLG associated protein 4)
- DNAH3 (dynein axonemal heavy chain 3)
- DPT (dermatopontin)
- DSG2 (desmoglein 2)
- EI24 (EI24 autophagy associated transmembrane protein)
- EMG1 (EMG1 N1-specific pseudouridine methyltransferase)
- ENSA (endosulfine alpha)
- EP400 (E1A binding protein p400)
- ERAP1 (endoplasmic reticulum aminopeptidase 1)
- ESYT1 (extended synaptotagmin 1)
- ETAA1 (ETAA1 activator of ATR kinase)
- ETS2 (ETS proto-oncogene 2, transcription factor)
- FBXL12 (F-box and leucine rich repeat protein 12)
- FBXO24 (F-box protein 24)
- FFAR2 (free fatty acid receptor 2)
- FOXC2 (forkhead box C2)
- FOXI1 (forkhead box I1)
- FRMPD1 (FERM and PDZ domain containing 1)
- FRZB (frizzled related protein)
- FSHB (follicle stimulating hormone subunit beta)
- GHR (growth hormone receptor)
- GNB5 (G protein subunit beta 5)
- GNG13 (G protein subunit gamma 13)
- H2BC21 (H2B clustered histone 21)
- HECW1 (HECT, C2 and WW domain containing E3 ubiquitin protein ligase 1)
- HMGXB4 (HMG-box containing 4)
- HRH3 (histamine receptor H3)
- HUNK (hormonally up-regulated Neu-associated kinase)
- HUS1 (HUS1 checkpoint clamp component)
- ITGA7 (integrin subunit alpha 7)
- ITGB3 (integrin subunit beta 3)
- KIF17 (kinesin family member 17)
- KLHL9 (kelch like family member 9)
- LDB1 (LIM domain binding 1)
- LHFPL6 (LHFPL tetraspan subfamily member 6)
- LRFN4 (leucine rich repeat and fibronectin type III domain containing 4)
- LRPAP1 (LDL receptor related protein associated protein 1)
- MAP2K2 (mitogen-activated protein kinase kinase 2)
- MEIS3P1 (Meis homeobox 3 pseudogene 1)
- MEST (mesoderm specific transcript)
- MGRN1 (mahogunin ring finger 1)
- MIA2 (MIA SH3 domain ER export factor 2)
- MSH6 (mutS homolog 6)
- MT1G (metallothionein 1G)
- MTMR7 (myotubularin related protein 7)
- NAXD (NAD(P)HX dehydratase)
- NBR1 (NBR1 autophagy cargo receptor)
- NCR3 (natural cytotoxicity triggering receptor 3)
- NOTCH1 (notch receptor 1)
- NR2F6 (nuclear receptor subfamily 2 group F member 6)
- OGFRL1 (opioid growth factor receptor like 1)
- P4HA2 (prolyl 4-hydroxylase subunit alpha 2)
- PHKB (phosphorylase kinase regulatory subunit beta)
- PKP3 (plakophilin 3)
- PPIL2 (peptidylprolyl isomerase like 2)
- PPP2R5D (protein phosphatase 2 regulatory subunit B'delta)
- RAP1GAP (RAP1 GTPase activating protein)
- RASGRP2 (RAS guanyl releasing protein 2)
- RTN3 (reticulon 3)
- SIRT3 (sirtuin 3)
- SLC5A6 (solute carrier family 5 member 6)
- TATDN2 (TatD DNase domain containing 2)
- TGFBR2 (transforming growth factor beta receptor 2)
- TRIM13 (tripartite motif containing 13)
- ZC3H7B (zinc finger CCCH-type containing 7B)

Down-regulated or lower (101):
- COL5A1 (collagen type V alpha 1 chain)
- ATP5MJ (ATP synthase membrane subunit j)
- MYL9 (myosin light chain 9)
- FUBP1 (far upstream element binding protein 1)
- ALAD (aminolevulinate dehydratase)
- APPBP2 (amyloid beta precursor protein binding protein 2)
- DDX49 (DEAD-box helicase 49)
- ELMO1 (engulfment and cell motility 1)
- TUBB6 (tubulin beta 6 class V)
- TIMM17B (translocase of inner mitochondrial membrane 17B)
- FERMT2 (FERM domain containing kindlin 2)
- LAGE3 (L antigen family member 3)
- C7 (complement C7)
- ADAM5 (ADAM metallopeptidase domain 5 (pseudogene))
- EGFR (epidermal growth factor receptor)
- ANXA3 (annexin A3)
- PAFAH1B3 (platelet activating factor acetylhydrolase 1b catalytic subunit 3)
- ALOX12 (arachidonate 12-lipoxygenase, 12S type)
- HAL (histidine ammonia-lyase)
- ACTB (actin beta)
- ANKHD1 (ankyrin repeat and KH domain containing 1)
- ANXA5 (annexin A5)
- GNAS (GNAS complex locus)
- GPX7 (glutathione peroxidase 7)
- SHB (SH2 domain containing adaptor protein B)
- CETP (cholesteryl ester transfer protein)
- KIFBP (kinesin family binding protein)
- FGF18 (fibroblast growth factor 18)
- RAB31 (RAB31, member RAS oncogene family)
- GK (glycerol kinase)
- G3BP2 (G3BP stress granule assembly factor 2)
- PTPRK (protein tyrosine phosphatase receptor type K)
- GUCY1A2 (guanylate cyclase 1 soluble subunit alpha 2)
- ACTR3 (actin related protein 3)
- HOXC4 (homeobox C4)
- IL1B (interleukin 1 beta)
- BLK (BLK proto-oncogene, Src family tyrosine kinase)
- HROB (homologous recombination factor with OB-fold)
- EIF4EBP1 (eukaryotic translation initiation factor 4E binding protein 1)
- TP53BP1 (tumor protein p53 binding protein 1)
- ADGRE3 (adhesion G protein-coupled receptor E3)
- ATP6V1D (ATPase H+ transporting V1 subunit D)
- CES3 (carboxylesterase 3)
- FOLH1 (folate hydrolase 1)
- EID1 (EP300 interacting inhibitor of differentiation 1)
- APBB2 (amyloid beta precursor protein binding family B member 2)
- FGFR2 (fibroblast growth factor receptor 2)
- ARMC8 (armadillo repeat containing 8)
- SACK1E (scaffolding CK1 anchoring protein E)
- GNB3 (G protein subunit beta 3)
- BGN (biglycan)
- CDH18 (cadherin 18)
- AP4S1 (adaptor related protein complex 4 subunit sigma 1)
- OXCT1 (3-oxoacid CoA-transferase 1)
- H2AC8 (H2A clustered histone 8)
- DAXX (death domain associated protein)
- CELA2B (chymotrypsin like elastase 2B)
- NENF (neudesin neurotrophic factor)
- ASXL2 (ASXL transcriptional regulator 2)
- CAMK2G (calcium/calmodulin dependent protein kinase II gamma)
- JMJD6 (jumonji domain containing 6, arginine demethylase and lysine hydroxylase)
- ARL1 (ARF like GTPase 1)
- AMD1 (adenosylmethionine decarboxylase 1)
- APP (amyloid beta precursor protein)
- GAS2 (growth arrest specific 2)
- ANKLE2 (ankyrin repeat and LEM domain containing 2)
- ARHGAP26 (Rho GTPase activating protein 26)
- H2AC6 (H2A clustered histone 6)
- EED (embryonic ectoderm development)
- AMH (anti-Mullerian hormone)
- SZRD1 (SUZ RNA binding domain containing 1)
- DEGS1 (delta 4-desaturase, sphingolipid 1)
- DNASE1L1 (deoxyribonuclease 1 like 1)
- TRAM2 (translocation associated membrane protein 2)
- ADCY1 (adenylate cyclase 1)
- ALOX12B (arachidonate 12-lipoxygenase, 12R type)
- ARSB (arylsulfatase B)
- CDHR5 (cadherin related family member 5)
- CIAO3 (cytosolic iron-sulfur assembly component 3)
- ASGR1 (asialoglycoprotein receptor 1)
- H2BC9 (H2B clustered histone 9)
- CENPA (centromere protein A)
- IKBKE (inhibitor of nuclear factor kappa B kinase subunit epsilon)
- GFI1B (growth factor independent 1B transcriptional repressor)
- ACTA1 (actin alpha 1, skeletal muscle)
- DNAJC1 (DnaJ heat shock protein family (Hsp40) member C1)
- ABHD2 (abhydrolase domain containing 2, acylglycerol lipase)
- TGFBR2 (transforming growth factor beta receptor 2)
- LSR (lipolysis stimulated lipoprotein receptor)
- GMIP (GEM interacting protein)
- APAF1 (apoptotic peptidase activating factor 1)
- FCAR (Fc alpha receptor)
- OR7C1 (olfactory receptor family 7 subfamily C member 1)
- CADM4 (cell adhesion molecule 4)
- TOR1A (torsin family 1 member A)
- CHRNA4 (cholinergic receptor nicotinic alpha 4 subunit)
- BACH1 (BTB domain and CNC homolog 1)
- STAT5B (signal transducer and activator of transcription 5B)
- SMYD3 (SET and MYND domain containing 3)
- MELK (maternal embryonic leucine zipper kinase)
- IFNA2 (interferon alpha 2)
